Organism: Homo sapiens
Source: DSigDB
Evidence: expression signature from Connectivity Map microarrays

Up in PC3 cells (8):
INHBA, IL6, TNFAIP3, LMNB1, CXCL6, CCN1, CXCL8, TGFB2

Compound: mepyramine
